CPC013 VCAP 24H-BRD-K88542532-10.0
Homo sapiens, Enrichr library LINCS L1000 Chem Pert

Set type: genes differentially expressed after treatment with a drug or compound
Resource: https://clue.io/

Up-regulated or higher (26):
AAGAB, ABCA6, ACKR4, ADGRB3, ALDOB, AP3S2, APOE, ARPP19, ART3, ASMT, ATXN7L1, CRYGA, DNAH3, DUSP1, ESRRA, EVA1B, FANCI, GPATCH8, GREM2, GTF2E2, IKBKB, INPP4B, KYAT3, MBNL1, RPP38,
ZNF862

Down-regulated or lower (57):
ACLY, ACSL1, ANK1, ARHGEF18, ATF1, BICD2, CALU, CDK16, CTTN, CUL9, CXCR4, DLEC1, DTX2, EN2, EZH2, H2BC8, HSPG2, ID4, IGFALS, IMPDH1, INPP5D, IQSEC3, ITIH4, ITPR1, KAT8,
KDM4A, KLHL9, LIN7A, LPCAT4, MRFAP1L1, MRM1, MTHFD2, MYO10, NPAS2, NR4A3, NUP88, OGDH, PDE4DIP, PKLR, PPP4C, PRDX3, PRKCI, PTPN21, SEC23A, SLCO5A1, TAF4, TAF6, TAFAZZIN, TBC1D1, TEAD3,
TGFBR2, TGM2, TM4SF1, TSKU, VEGFA, ZWILCH, ZWINT
